Organism: Homo sapiens
Source: Harmonizome dataset NIBR DRUG-seq U2OS MoA Box Gene Expression Profiles
Set type: drug perturbation
Association: gene-drug perturbation associations by differential expression of gene following drug perturbation
Measurement: gene expression by RNA-seq

Increased expression (2):
PPDPF, MANBAL

Decreased expression (3):
- HSPA4 (heat shock protein family A (Hsp70) member 4)
- COX6A1 (cytochrome c oxidase subunit 6A1)
- ROMO1 (reactive oxygen species modulator 1)

Set: AB-11-VI02_0.1uM
Dose=0.1uM, Amlodipine (Novartis, 2162)
Link: https://pubchem.ncbi.nlm.nih.gov/compound/2162
